# RAP1B

Organism: Homo sapiens
Source: Harmonizome dataset CM4AI KOLF21J CRISPRi Gene Perturbation Atlas
Set type: gene perturbation
Association: gene-gene perturbation associations by differential expression of gene A following perturbation of gene B
Measurement: gene expression by RNA-seq

RAP1B, member of RAS oncogene family. This gene encodes a member of the RAS-like small GTP-binding protein superfamily. Members of this family regulate multiple cellular processes including cell adhesion and growth and differentiation. This protein localizes to cellular membranes and has been shown to regulate integrin-mediated cell signaling. This protein also plays a role in regulating outside-in signaling in platelets. Alternate splicing results in multiple transcript variants. Pseudogenes of this gene are found on chromosomes 3, 5, 6 and 9. [provided by RefSeq, Oct 2011] (NCBI Entrez Gene Database, 5908)

Increased expression (283):
LONRF2, DPRX, HEPHL1, CARD16, PCDHB9, CFAP52, PARVG, ABCA4, EPOP, MT1M, C19orf67, POTEI, CBX8, FNDC11, LEF1, ADRA1B, ARGFX, OAS3, PTH, CNGB1, FAM240C, TEX53, SERPINA5, GPR75, SPMIP9,
USP50, OPTC, JCHAIN, CSAG3, DYNAP, FRK, C8orf74, CYP26A1, WNT8B, MMP20, SKOR1, PNPLA1, NUDT18, PTCD1, COLQ, DLL4, PODNL1, FGF9, CCDC87, GATA2, SMCO1, GPR37L1, HSPA4, WFDC11, ISLR2,
GPD1, LEP, TLDC2, KL, CYP27B1, SP6, SP9, ACAD8, DNAAF5, KCNU1, PRDM1, TDO2, ASCL5, PCDHA3, MAP3K7CL, CHRNG, ANXA13, MEOX1, CBLN2, GOLGA7B, KCNAB3, ASF1A, SERPINA12, EGFLAM, ABCC9,
NKX3-1, ACR, PRB4, DMP1, TMPRSS11D, KLHL33, CAMK4, SLC6A18, MAGEB1, CABP4, TLR2, ARHGEF15, CA9, NCKAP1L, PTGER1, TMEM179, CCR3, CLDN22, SLC28A3, KHDC3L, MYOM2, ASPG, OR2A42, TLR5, ADGRG1,
ZNF467, TM4SF1, CSTL1, KCNJ5, GFAP, GABRA6, PRSS36, NLRP6, AQP6, ELOA2, IL19, TEX19, UGT2B7, P2RX1, EGR4, LENEP, ZC3H11D, GARIN3, COX7B2, CCDC185, CAGE1, CYP2C18, ALDOB, CRYBB3, KLF4,
WFDC6, GMCL2, ARG1, CYS1, MATCAP2, ITGB7, DLX3, GARIN6, LINC02268, ADCY4, WNT10B, PCDH20, SPEGNB, CLEC18B, CIMIP2A, GOLGA8J, TUBA3D, DRC3, SAXO4, MYADML2, SDS, GPR61, SLC38A3, AKR7A3, RGS4,
LYPD5, SMIM45, EFCC1, C1orf105, DYTN, BTNL2, GGN, RPRD1A, CLCA1, C1QTNF9B, DEFB134, HHIPL2, PXT1, MLN, SLC7A4, FMO2, IER5L, ANO3, SNTN, MYOZ2, TMEM40, CLNK, WDR64, ADRB3, TAS2R46,
PPP1R3A, ZPLD1, ACAN, NNMT, DEFB110, PRSS51, FIGLA, DDC, ARHGAP20, GAB4, BRDT, AKR1B15, ERICH3, KCNA6, CEBPE, EHF, RPA4, NGB, SOHLH1, ZMYND15, SMYD1, KRT15, ZP1, OTOA, TNFRSF11B,
SPHK1, VIRMA, SHISAL1, NTPCR, PCBP2, CHD4, URM1, MTHFSD, MCTS1, RUMY3, ACTR2, ARHGEF19, COX4I1, TDP1, MYRFL, TMX1, MRO, GDF5, RSRC2, SEMA3D, VPS53, PEX5L, GRM7, MIOS, CD63,
AKAP12, TPMT, SLC39A10, ZKSCAN7, WDR33, GTF2IRD2, LCLAT1, PRKX, CCDC25, TCTN1, IQGAP1, DLGAP4, RAD23B, GALNT10, BICD2, HSPBP1, SETD3, TXK, TMEM98, ZBTB43, TRIM11, PLCB1, GFRA2, EPS15L1, SETBP1,
GPC6, PRUNE2, UBAP1, YRDC, QRICH1, MMAB, CAP1, COL4A5, CFAP53, KLHDC3, RAD9A, PLA2G4C, GAS2, ASCC1, CABYR, PAICS, FAM53C, UPF3A, C5orf58, DENND2D, TTC29, H4C3, ARR3, TMC3, AZU1,
TFR2, ARNT, CSNK1G1, ITFG1, EFNA5, DNAJC5, NMNAT3, RARS2

Decreased expression (144):
- SOAT1 (sterol O-acyltransferase 1)
- RAP1B (RAP1B, member of RAS oncogene family)
- PPP1R9B (protein phosphatase 1 regulatory subunit 9B)
- BEST4 (bestrophin 4)
- CDYL (chromodomain Y like)
- NUTM2E (NUT family member 2E)
- MRPL24 (mitochondrial ribosomal protein L24)
- FAM78A (family with sequence similarity 78 member A)
- MAP3K6 (mitogen-activated protein kinase kinase kinase 6)
- MICAL1 (microtubule associated monooxygenase, calponin and LIM domain containing 1)
- ARMC10 (armadillo repeat containing 10)
- EXOSC7 (exosome component 7)
- RPS6KA4 (ribosomal protein S6 kinase A4)
- MARCHF9 (membrane associated ring-CH-type finger 9)
- KLHL11 (kelch like family member 11)
- GCHFR (GTP cyclohydrolase I feedback regulator)
- PECR (peroxisomal trans-2-enoyl-CoA reductase)
- SEMA4G (semaphorin 4G)
- PROKR1 (prokineticin receptor 1)
- PTPN7 (protein tyrosine phosphatase non-receptor type 7)
- HIPK4 (homeodomain interacting protein kinase 4)
- SLC5A8 (solute carrier family 5 member 8)
- SYTL1 (synaptotagmin like 1)
- SULT1C4 (sulfotransferase family 1C member 4)
- VWC2 (von Willebrand factor C domain containing 2)
- GYPE (glycophorin E (MNS blood group))
- KCNJ11 (potassium inwardly rectifying channel subfamily J member 11)
- MRPL53 (mitochondrial ribosomal protein L53)
- AKR7L (aldo-keto reductase family 7 like (gene/pseudogene))
- SH2D7 (SH2 domain containing 7)
- DNAH2 (dynein axonemal heavy chain 2)
- CCDC62 (coiled-coil domain containing 62)
- SGCG (sarcoglycan gamma)
- IFI27 (interferon alpha inducible protein 27)
- B3GALT2 (beta-1,3-galactosyltransferase 2)
- SHC2 (SHC adaptor protein 2)
- MMP26 (matrix metallopeptidase 26)
- ADAM20 (ADAM metallopeptidase domain 20)
- MSANTD1 (Myb/SANT DNA binding domain containing 1)
- ADAMTS15 (ADAM metallopeptidase with thrombospondin type 1 motif 15)
- RNF17 (ring finger protein 17)
- ABCA13 (ATP binding cassette subfamily A member 13)
- TBX20 (T-box transcription factor 20)
- GDF6 (growth differentiation factor 6)
- GCSAM (germinal center associated signaling and motility)
- LDB3 (LIM domain binding 3)
- SMIM17 (small integral membrane protein 17)
- NSG2 (neuronal vesicle trafficking associated 2)
- UBXN10 (UBX domain protein 10)
- SLC38A8 (solute carrier family 38 member 8)
- DEFB131B (defensin beta 131B)
- CRTAP (cartilage associated protein)
- AZIN2 (antizyme inhibitor 2)
- OR2A14 (olfactory receptor family 2 subfamily A member 14)
- SIM2 (SIM bHLH transcription factor 2)
- LYSMD1 (LysM domain containing 1)
- NRN1 (neuritin 1)
- SOX21 (SRY-box transcription factor 21)
- SERPIND1 (serpin family D member 1)
- MFSD6L (major facilitator superfamily domain containing 6 like)
- APOH (apolipoprotein H)
- LBHD1 (LBH domain containing 1)
- RSPH10B2 (radial spoke head 10 homolog B2)
- CLIP4 (CAP-Gly domain containing linker protein family member 4)
- DCLK3 (doublecortin like kinase 3)
- LCN2 (lipocalin 2)
- ALK (ALK receptor tyrosine kinase)
- RPS6KA1 (ribosomal protein S6 kinase A1)
- DACH1 (dachshund family transcription factor 1)
- ITGA6 (integrin subunit alpha 6)
- USHBP1 (USH1 protein network component harmonin binding protein 1)
- ZNF682 (zinc finger protein 682)
- ARAP2 (ArfGAP with RhoGAP domain, ankyrin repeat and PH domain 2)
- SSPN (sarcospan)
- CPNE9 (copine family member 9)
- ZNF554 (zinc finger protein 554)
- PDGFB (platelet derived growth factor subunit B)
- METTL24 (methyltransferase like 24)
- BLZF1 (basic leucine zipper nuclear factor 1)
- CDH6 (cadherin 6)
- JAK1 (Janus kinase 1)
- WASF3 (WASP family member 3)
- SAMHD1 (SAM and HD domain containing deoxynucleoside triphosphate triphosphohydrolase 1)
- RASIP1 (Ras interacting protein 1)
- FRA10AC1 (FRA10A associated CGG repeat 1)
- MAP2K7 (mitogen-activated protein kinase kinase 7)
- NDUFA1 (NADH:ubiquinone oxidoreductase subunit A1)
- LIN52 (lin-52 DREAM MuvB core complex component)
- TTLL5 (tubulin tyrosine ligase like 5)
- SYTL2 (synaptotagmin like 2)
- LMAN1 (lectin, mannose binding 1)
- NAP1L4 (nucleosome assembly protein 1 like 4)
- PCDH18 (protocadherin 18)
- GLUD1 (glutamate dehydrogenase 1)
- USP4 (ubiquitin specific peptidase 4)
- SMIM14 (small integral membrane protein 14)
- NHSL1 (NHS like 1)
- HMGCR (3-hydroxy-3-methylglutaryl-CoA reductase)
- ELAVL2 (ELAV like RNA binding protein 2)
- KCNK17 (potassium two pore domain channel subfamily K member 17)
- PRR7 (proline rich 7, synaptic)
- MTBP (MDM2 binding protein)
- ZSCAN16 (zinc finger and SCAN domain containing 16)
- PMFBP1 (polyamine modulated factor 1 binding protein 1)
- COA5 (cytochrome c oxidase assembly factor 5)
- MLLT3 (MLLT3 super elongation complex subunit)
- NKAPD1 (NKAP domain containing 1)
- TSPAN15 (tetraspanin 15)
- CCDC50 (coiled-coil domain containing 50)
- MXI1 (MAX interactor 1, dimerization protein)
- POLR2G (RNA polymerase II subunit G)
- SLCO2A1 (solute carrier organic anion transporter family member 2A1)
- SOX10 (SRY-box transcription factor 10)
- LPIN3 (lipin 3)
- FSD2 (fibronectin type III and SPRY domain containing 2)
- JAKMIP1 (janus kinase and microtubule interacting protein 1)
- RPS6KB1 (ribosomal protein S6 kinase B1)
- RNF126 (ring finger protein 126)
- ZNF518A (zinc finger protein 518A)
- CRKL (CRK like proto-oncogene, adaptor protein)
- RNF145 (ring finger protein 145)
- WDR81 (WD repeat domain 81)
- IQUB (IQ motif and ubiquitin domain containing)
- SLC25A20 (solute carrier family 25 member 20)
- CSTF2T (cleavage stimulation factor subunit 2 tau variant)
- PAQR9 (progestin and adipoQ receptor family member 9)
- PLLP (plasmolipin)
- RNF43 (ring finger protein 43)
- PGBD2 (piggyBac transposable element derived 2)
- PDS5A (PDS5 cohesin associated factor A)
- ABCG1 (ATP binding cassette subfamily G member 1)
- LOC124904942 (uncharacterized LOC124904942)
- LRCH4 (leucine rich repeats and calponin homology domain containing 4)
- SOD1 (superoxide dismutase 1)
- ATP6V1D (ATPase H+ transporting V1 subunit D)
- RDH5 (retinol dehydrogenase 5)
- MAP7D3 (MAP7 domain containing 3)
- SERTAD2 (SERTA domain containing 2)
- ARMC1 (armadillo repeat containing 1)
- NAA40 (N-alpha-acetyltransferase 40, NatD catalytic subunit)
- ARHGEF37 (Rho guanine nucleotide exchange factor 37)
- PLOD2 (procollagen-lysine,2-oxoglutarate 5-dioxygenase 2)
- IRF3 (interferon regulatory factor 3)
- CCNT1 (cyclin T1)
